Gene list: napelline-6084
Species: Homo sapiens
Database: Harmonizome dataset CMAP Signatures of Differentially Expressed Genes for Small Molecules
Set type: small molecule perturbation
Association: gene-small molecule associations by differential expression of gene following small molecule perturbation
Measurement: gene expression by microarray

Increased expression (99):
ABCB6 ACTL8 AIF1 AKAP8L ALK AP1S1 AVPR1B BICDL1 BIN1 BMP5 BTN3A1 CACNB1 CCDC85B CCDC87 CD1E CD79B CDHR2 CFAP70 CHD5 CIB2 CLCN6 CPQ CRHR2 CSF1 CXCL8
CXCR4 CYP1B1 DRICH1 DSC3 EGOT EHD1 EPYC FAM120C FBLN1 FCN2 FEZ1 FRZB FZD10 GJA8 GSN IGHM IL7R ITGB3 ITGBL1 KAT6A KCNIP2 KCNMB1 KRT83 LAMB4 LCMT2
LRRC23 LRRC37BP1 MARS1 METTL16 MFGE8 NPC1 NR6A1 OAS2 PBXIP1 PECAM1 PLA2G4C PML PTPRB RASSF2 RBFOX1 REEP2 REPS1 RNASE2 ROR2 RPL10 RRP12 RTN2 RUNX1 SAMD9 SERPINB5
SFRP4 SH3BP2 SLC35E2A SLC7A9 SMIM14 SPEG SRSF7 SSTR2 SULT4A1 TAFAZZIN TBX1 TECPR2 TM4SF5 TNFRSF25 TRMT44 TRPM3 U2AF2 VCAN VIPR1 ZER1 ZFP2 ZFP64 ZNF137P ZNF384

Decreased expression (99):
- ERCC4 (ERCC excision repair 4, endonuclease catalytic subunit)
- CDK3 (cyclin dependent kinase 3)
- AGPAT3 (1-acylglycerol-3-phosphate O-acyltransferase 3)
- CYP1A1 (cytochrome P450 family 1 subfamily A member 1)
- FBXW12 (F-box and WD repeat domain containing 12)
- HOXA4 (homeobox A4)
- XRCC2 (X-ray repair cross complementing 2)
- YIF1B (Yip1 interacting factor homolog B, membrane trafficking protein)
- SEMA4D (semaphorin 4D)
- CDR2L (cerebellar degeneration related protein 2 like)
- GUSBP3 (GUSB pseudogene 3)
- LOC390998
- TEAD1 (TEA domain transcription factor 1)
- ZNF652 (zinc finger protein 652)
- H2BC11 (H2B clustered histone 11)
- PIGQ (phosphatidylinositol glycan anchor biosynthesis class Q)
- ZNF286A (zinc finger protein 286A)
- ENTREP1 (endosomal transmembrane epsin interactor 1)
- KIAA0319L (KIAA0319 like)
- PLEKHO2 (pleckstrin homology domain containing O2)
- OSGIN1 (oxidative stress induced growth inhibitor 1)
- TMCC2 (transmembrane and coiled-coil domain family 2)
- PRRG4 (proline rich and Gla domain 4)
- SIGLEC15 (sialic acid binding Ig like lectin 15)
- ZNF480 (zinc finger protein 480)
- STAG3L1 (STAG3 cohesin complex component like 1 (pseudogene))
- F2R (coagulation factor II thrombin receptor)
- ZNF551 (zinc finger protein 551)
- GNL3LP1 (G protein nucleolar 3 like pseudogene 1)
- PCDHA9 (protocadherin alpha 9)
- MBTD1 (mbt domain containing 1)
- HAUS2 (HAUS augmin like complex subunit 2)
- LMO2 (LIM domain only 2)
- STARD3 (StAR related lipid transfer domain containing 3)
- GCNT2 (glucosaminyl (N-acetyl) transferase 2 (I blood group))
- ODAD2 (outer dynein arm docking complex subunit 2)
- RPH3AL (rabphilin 3A like (without C2 domains))
- CRIP1 (cysteine rich protein 1)
- DUSP2 (dual specificity phosphatase 2)
- ZNF675 (zinc finger protein 675)
- CCNT1 (cyclin T1)
- DGAT1 (diacylglycerol O-acyltransferase 1)
- SLC9A2 (solute carrier family 9 member A2)
- PREX2 (phosphatidylinositol-3,4,5-trisphosphate dependent Rac exchange factor 2)
- CYP2R1 (cytochrome P450 family 2 subfamily R member 1)
- PDK4 (pyruvate dehydrogenase kinase 4)
- LIN7A (lin-7 cell polarity scaffold A)
- GINS4 (GINS complex subunit 4)
- MAB21L4 (mab-21 like 4)
- SLC17A2 (solute carrier family 17 member 2)
- DLST (dihydrolipoamide S-succinyltransferase)
- TOP6BL (TOP6B like initiator of meiotic double strand breaks)
- MFSD11 (major facilitator superfamily domain containing 11)
- ITIH2 (inter-alpha-trypsin inhibitor heavy chain 2)
- SERPINA5 (serpin family A member 5)
- TAOK1 (TAO kinase 1)
- CDKN2D (cyclin dependent kinase inhibitor 2D)
- HYI (hydroxypyruvate isomerase (putative))
- GTF2A1 (general transcription factor IIA subunit 1)
- SLC16A6 (solute carrier family 16 member 6)
- VEGFB (vascular endothelial growth factor B)
- IFNA14 (interferon alpha 14)
- ITGA10 (integrin subunit alpha 10)
- FAM204A (family with sequence similarity 204 member A)
- HOXC10 (homeobox C10)
- DUSP9 (dual specificity phosphatase 9)
- C1orf159 (chromosome 1 open reading frame 159)
- GRTP1 (growth hormone regulated TBC protein 1)
- HOXB2 (homeobox B2)
- ZNF446 (zinc finger protein 446)
- IL22 (interleukin 22)
- H1-3 (H1.3 linker histone, cluster member)
- PRODH (proline dehydrogenase 1)
- RALGPS2 (Ral GEF with PH domain and SH3 binding motif 2)
- SSR3 (signal sequence receptor subunit 3)
- DNMT3A (DNA methyltransferase 3 alpha)
- RAB40C (RAB40C, member RAS oncogene family)
- XPNPEP3 (X-prolyl aminopeptidase 3)
- RPAP1 (RNA polymerase II associated protein 1)
- LRRC37A3 (leucine rich repeat containing 37 member A3)
- USB1 (U6 snRNA biogenesis phosphodiesterase 1)
- LOC729164
- TGFBR1 (transforming growth factor beta receptor 1)
- SPRYD7 (SPRY domain containing 7)
- PICK1 (protein interacting with PRKCA 1)
- RAPSN (receptor associated protein of the synapse)
- TIMM50 (translocase of inner mitochondrial membrane 50)
- PARD6B (par-6 family cell polarity regulator beta)
- GTF2H3 (general transcription factor IIH subunit 3)
- MGC12488
- ZNF721 (zinc finger protein 721)
- PLEKHG6 (pleckstrin homology and RhoGEF domain containing G6)
- HAMP (hepcidin antimicrobial peptide)
- TRMT2B (tRNA methyltransferase 2B)
- C5AR2 (complement C5a receptor 2)
- TRIM21 (tripartite motif containing 21)
- IFT22 (intraflagellar transport 22)
- AUTS2 (activator of transcription and developmental regulator AUTS2)
- NOD1 (nucleotide binding oligomerization domain containing 1)
